Organism: Mus musculus
Source: Enrichr library RNAseq Automatic GEO Signatures Mouse
Set type: genes differentially expressed between conditions of a GEO RNA-seq study

Up-regulated or higher (250):
Tnip2, Bhlhe40, Tnfsf15, Casz1, Akr1b1, Dnajc12, Ptpn1, Loxl4, Dact2, Adap1, Ndrg2, Psd, Sh3pxd2b, Fsd1l, Rhbdf1, Cc2d2a, Tcf7l1, Tnfsf9, Zbtb46, Rasgrp4, Il9, Txndc17, Fuz, Ppp1r16a, Kcnj15,
Irf5, Dlgap3, Ccr4, Aqp4, Rassf2, Txlna, Bcam, Marchf3, Traf4, Coq8a, Mthfd1l, Plekhg5, Lipo3, Etv6, Bmp1, Itpk1, Rims3, Ssbp3, Mknk2, Ebi3, Stxbp1, Syngr2, Rab34, Tnfrsf11a, Adm,
Kif13b, Cavin1, Plagl1, Cd81, Ccdc6, Pim3, Myo1g, Fn1, Sri, Gda, Birc2, Enpp4, Rora, Tamalin, Trp53i11, Sema4a, Nek8, Mdk, Tnc, Map3k8, Gad1, Grap, Prkcd, Atp11a, Hsf2,
Kctd17, Cacnb3, Idi2l, Mcm3, Tmem123, Tdpoz8, Chst11, Penk, Eloa, Pofut1, Emd, Mreg, P3h1, Nfkbib, Plxnc1, Jarid2, Anxa4, Thy1, Cul7, Ttyh3, Scin, Marveld1, Serpinb9, Ly75, Cldnd1,
Inf2, Pglyrp2, Tmem63c, Lst1, Clcn5, Hivep1, Myo10, Oaf, Vegfc, Ap1m2, Adora2a, Gm5541, Cd70, Crispld2, Aebp2, Col1a2, Cdk5r1, Pak6, Trat1, Tigar, Rpia, Sh2b2, Spr, Rab26, Enah,
Trim24, Atp2b4, Glud1, Dennd4a, Kif5c, Nfkb2, Atmin, Pnkd, Rnf43, Vcam1, Ifrd1, Itpkb, Efna2, Mex3a, Tnfaip3, Npas2, Wnt3, Sugt1, Tnip1, Niban3, Slc2a6, Snx11, Vars1, Cgas, Fnbp1l,
Rpl5, Rubcn, Parp10, Lad1, Hmga1, Lpcat1, Adgrg1, Lacc1, Wnt9b, Cct7, Agpat1, Icam1, Kdm2b, Jade2, St3gal1, Sbf2, Satb1, Nfkbie, Cd82, Stip1, Gfpt2, Ehd1, Sspo, Sptb, Colq,
Sytl3, Timd2, Ntrk3, Myo1h, S100a11, Gypc, Kcnk6, Tmem200b, Marcksl1, Fas, Serinc5, FUT10, Echdc1, Rpl10a-ps2, Repin1, Edf1, Cercam, Batf, Ehbp1l1, Mov10, Ablim3, Zeb2, Serpinb6b, Idi2, Pwwp2b,
Npc1, Cd83, Cyfip1, Arhgef2, Cyba, Flnb, Carmil3, Tmem243, Sdc4, Hspg2, Tarbp2, Gpr132, Basp1, Atrnl1, Stat4, Rab27a, Dennd5a, Myl12b, Adcy6, Rnf19b, Pitpnm1, Kcnh2, Slc44a1, Rassf4, Traf1,
Cbx4, Mlf2, Ctsz, Capn5, Madcam1, Bcl2l1, Ccdc184, Aff3, Bcl7c, Tmem63b, Cobl, Dusp14, Igsf9, Dynlrb1, Ssbp2, Rnd1, Ticam2, Cpox, Nuak1, Mob3a, Dgat2, Baz2a, Tspan3, Jun, Grk2

Down-regulated or lower (250):
1110032F04Rik, 1600014C10Rik, 9930111J21Rik1, Ablim1, Add3, Agfg1, Alcam, Amd2, Amdhd2, Ankrd44, Ankrd55, Antxr2, Apbb1ip, Arhgap15, Arhgap25, Arhgap4, Armcx3, Asb2, Atp11b, Atp1a2, Atp2b1, Atp8b4, B230219D22Rik, Bach2, Bcat2,
Bdh2, Bltp1, Bspry, Btk, Cab39, Camkk2, Capg, Capn2, Capn3, Card6, Cblb, Ccr2, Ccr5, Cd101, Cd28, Cd3d, Cd3e, Cdh23, Cdk19, Cers6, Cited2, Clk1, Cobll1, Col15a1, Ctla2a,
Ctsw, Cxcr5, Cxcr6, Cyth4, D630039A03Rik, Dcaf17, Desi2, Dip2c, Dnah7a, Dpysl2, Dusp5, Dusp6, Eeig2, Egr2, Eif4e3, Emp1, Epcam, Ephx1, Epsti1, Espn, Ext1, F2r, Fam20a, Fbxo30, Fgf2,
Fgl2, Foxo3, Foxp1, Frmd6, Gimap5, Gimap9, Glrx, Golga7, Gpm6b, Gpr146, Gpr68, Gsap, Gvin1, Gvin2, Gvin4, H2-T24, Havcr2, Hivep3, Cpd, Hsd11b1, Hsd17b12, Ifi203, Ifi47, Igflr1, Igip,
Il10, Ints4, Irag2, Isg20, Itga6, Itgb7, Itih5, Itm2a, Izumo1r, Kat2b, Kbtbd11, Kcnf1, Kif3c, Klf13, Klhl6, Klrg1, Lamb3, Lclat1, Leprotl1, Lgals3, LHFP, Lims1, Maf, Mapre2, Max,
Mbnl1, Mcoln3, Mgat5, Mgst2, Mical2, Mlec, Mndal, Msn, Myl6, Myo1e, Myo1d, Ndfip1, Nek7, Nfatc1, Nopchap1, Cnp, Nqo2, Nr3c1, Ntaq1, Osbpl9, Pag1, Pdcd1, Pdzk1ip1, Peli1, Phactr2,
Pigr, Pik3cg, Pitpnc1, Plac8, Plcg1, Ppp1r3b, Ppt1, Prdm1, Prkacb, Prkcq, Cap1, Ptger3, Ptk2b, Ptpn22, Ptpre, Ptprj, Tns1, Qser1, Rab11fip4, Ramp1, Rasgef1b, Rasip1, Rassf8, Rc3h2, Rcan3,
Retreg1, Rgs10, Rgs3, Ripk3, Rnf149, Rreb1, Runx1, Sall2, Samtor, Sardh, Sdcbp, Sec24d, Selenop, Sesn3, Setd7, Sh2d2a, Sh3bgrl2, Sh3kbp1, Sidt1, Sipa1l1, Skap1, Slc17a8, Slc22a2, Slc25a23, Slc30a2,
Slc36a4, Slc37a2, Slc43a2, Slc44a2, Slc9b2, Xdh, Specc1, Spin2c, Sptbn1, Srgap3, Stk17b, Stk38l, Svil, Synpo, Syp, Sytl2, Tasp1, Tbc1d14, Tbl1xr1, Tes, Tgfbr1, Tiparp, Tle4, Tmem154, Tmem18,
Tmem229b, Tmem50b, Tmem71, Tmod1, Tnf, Tnik, Tpcn1, Traf3ip3, Trbc2, Treml2, Trim30a, Tspan14, Tspan4, Ttc39b, Twsg1, Txk, Ubash3b, Usp6nl, Vav1, Xbp1, Zbp1, Zdhhc20, Zfp268, Zfp595, Zfp760

Set: Tnf Superfamily Member Costimulation GSE146135 3
Study: GSE146135
